GAPT
Homo sapiens, Harmonizome dataset LINCS L1000 CMAP CRISPR Knockout Consensus Signatures

GRB2 binding adaptor protein, transmembrane (NCBI Entrez Gene Database, 202309)

Link: https://ncbi.nlm.nih.gov/gene/202309
Set type: gene perturbation
Association: gene-gene associations by differential expression of gene A following perturbation of gene B
Measurement: gene expression by L1000 assay

Increased expression (249):
E2F2 SERPINA1 MAGEA3 EPCAM DMTF1 TXNDC9 SORL1 DCPH1 UGT2B28 FABP1 GALNT3 MCL1 SALL1 CADM1 TOB1 PLS1 BTF3P11 TSC22D1 KRT18 SATB2 PERP MGP RBM47 SLC38A1 MAGEA12
ESR1 IL13RA1 CCL18 TRPS1 PAWR MFSD1 GBP2 CTSB PLCB4 GPI RAD23B SLC30A1 AMACR MRPS30 ZMYM2 CD55 TNC PCCB KCTD3 ZNF217 PRKD3 DIO1 RFX5 EPHB2 NOTCH2
PLOD2 FGB VTN HMGCS2 SLC38A2 GLIPR1 SERINC5 UBE2E1 RNPS1 LAMC2 SLC1A1 CD1E MT1H RESF1 NOTCH2NLA ALB PCMTD2 TRAF4 MYH11 KMT5B RNF128 ATG3 MPZL2 XPO7 VTCN1
VPS13C OSBPL11 TGFBI MT1X GBA1LP NPY1R HOMER1 CLDN1 DPYSL3 RHOT1 LIPG FUCA1 SPRR3 UFM1 N4BP2L2 TMT1A APOA2 CLPX AHSG NUDT9 FZD6 DUSP3 SINHCAF SH3YL1 GOLGA8A
SCN3A SLC24A3 GCA ARID4B S100A8 SLC19A2 KANK1 CDH1 PXDN DAAM1 PLN LYZ IGFBP1 RGS5 KIF14 LEF1 HPD ARGLU1 CACNA1D VLDLR WT1 MT1G SERPINC1 GOLPH3 MYB
PRRC2C CHPT1 LINC00623 SPINK1 RAB25 TWF1 MIR22HG SLC35F2 ZNF200 RGS13 MAPKAPK5 UPF3A MCUB TMEM158 TASP1 CYRIA NPL GREM1 CD46 AZF1 VPS4B ALDH2 ITGAV CD163 LMO2
NDFIP1 CEP170 ERG IL6R TMEM100 SLC35A3 CD1B FAM169A TNFAIP1 LRP8 BAZ2B SUSD5 C7 TM4SF4 RASA4 ABCB4 HTR2B APOC3 SFRP1 CBS AMIGO2 PDE8B SCAF8 CDIPT SVIL
CPB2 NLGN4X MAGEA4 F5 ADAM10 MT1F LRRFIP1 LUC7L3 KRAS PKIG TBPL1 TSC22D2 FAM222B KRT23 CYP2E1 CYP27B1 ZMIZ1 CPD EGR1 AKAP7 CDKN1B ZNF281 CORO1C FBXO21 SFPQ
ECT2 SGPL1 PNISR KYNU VCAN TRAPPC3 F9 PPP1R12A IARS2 FNDC3A PUM2 CAB39 MT1HL1 EHHADH SLC38A4 ACTG2 UNC50 RAP2B ZBED2 MBNL1 SNX4 PCSK1 DHRS2 TFPI HDAC4
MMP12 CD9 SMYD2 HPR HIPK1 APOLD1 KIAA0753 ESRP1 LONP2 ST6GAL1 MLXIP IL1R2 ZBTB35 UBP1 C1RL NR2C1 ABAT PTPRD PTTG1IP MFHAS1 TCIM SUPT20H PYROXD1 SLIT1

Decreased expression (248):
LTF TUBB2A IFI44L IFI6 NEFH AZGP1 GJA1 SRC HPGD LGALS3BP OXA1L RPS4Y1 MDK EIF5A PIN1 CXCL14 UCHL1 CA2 DLK1 AKR1C3 IFITM3 PEG10 FAM171A1 CD36 POLR2L
AKR1C2 KAZN ISG15 RNF167 IFITM1 CD320 RNASE1 PEG3 TCEAL9 RGCC MX1 IFI27 IFIT1 CA12 MXRA7 IFI44 PITX3 LGALS1 STK10 FSCN1 AKR1C1 HLA-DQA1 OLFML2A GPX1 IFITM2
ZIC1 BIN1 TCN1 SERPINB9 KRT14 PUF60 ENPP2 MLPH DKK1 NID1 MFAP2 ARMCX2 TAC1 SLC6A8 NQO1 S100B NEFM AKAP8L SERPINH1 GPX4 CEMIP GALC SST MSMB SLC25A6
MSX1 ABHD17A FABP5 UBE2M HRAS KRT5 IGFBP2 AMPD3 ASPA HEY1 TUBA4A RCAN2 SUPV3L1 PLPP3 SNX7 TIMP3 CRYAB CRABP2 USP18 MARCKS BCAS1 FASN NKX3-1 MAP1B MAGED1
RTN2 CPE DHRS3 NGFR LAMP3 AKAP12 ANPEP GLO1 OAS3 GSTP1 PDZD2 FKBP1B CREB3L1 PGD LAPTM5 PLEKHB1 DEPP1 SRPX PSMB5 ANXA10 HOXB2 PLD3 PTN FSTL1 NRN1
GDPD5 FEZ1 FMO2 OAS2 CST7 FTL SMYD3 RNH1 CYB5A MBL2 THY1 TARP NETO2 TSPAN15 AKR1B10 CCNB1IP1 TSPO TECR RABAC1 MAPRE2 SERPINB2 IRF7 FXYD1 LIMA1 LGALS9
CYBRD1 EFNB2 ARMCX1 SLAMF7 COL16A1 LCP1 LY6E JAG2 NID2 PRMT1 AKR1B1 PPP1R3C CACNA2D2 CLIP2 MGLL CAPN3 SLC17A6 LRRN3 TUBB4B PJA1 PTGDS STMN2 EIF3G SERPINB6 CRELD2
TGFB1 PDZD8 SOWAHC APOBEC3G IGLL1 POLR2I PPFIBP2 TNNC1 CIT FBN1 NR2F1 PRDX2 BASP1 TRIM16 MYL1 PMM1 IRF9 DYRK3 VASH1 MEIS2 TUBA3D COPG1 CD248 GSDMB EXPH5
NUPR1 KLK11 CTSD CDC37 COCH NES RGS1 COLEC12 SNCA LAMA2 MEST WNT5B SLC6A3 RPA2 RER1 PLBD1 ACO2 AOC1 RET FGF1 TENT5A FMO1 SFN CCL5 LARP6
GABRP SLIT2 CD83 EPB41L3 FUT8 TMC5 INAVA SV2C DDX60 TNNT1 BAX SPATS2L TUBB3 SNAP25 REEP1 AHCYL2 ADIRF PTGES FBLN5 ZFHX4 NDRG2 HSD11B2 TUBB2B
